XRK3F2_LS 180
Homo sapiens, Harmonizome dataset Tahoe Therapeutics Tahoe 100M Perturbation Atlas

XRK3F2 perturbation in LS 180 cell line (Tahoe Therapeutics)

Set type: drug perturbation
Association: gene-drug perturbation associations by differential expression of gene following drug perturbation
Measurement: gene expression by RNA-seq

Increased expression (100):
SLC12A2, TPT1, NALF1, ALCAM, LGR4, LOC102724023, MYO1E, EXT1, NPSR1, FOXP1, ATP1B1, FHIT, CD55, ZBTB20, RPS6, CCSER1, POF1B, HSP90AA1, RAD51B, PTPRK, PDE4D, IMMP2L, NEBL, RPS8, PARD3B,
RPL31, RPLP0, MECOM, CACNB2, ITPR2, FTL, RPL9, MUC13, NEDD4L, FOXP2, PCDH9, BCKDHB, PLCB1, B2M, ARID5B, PABPC1, NRXN3, RPL35A, LURAP1L, MYH14, RPS25, NAALADL2, RPS23, RPS6KA5, PIP5K1B,
MBNL1, EXOC4, RPS13, VCL, ATP8A1, N4BP2L2, SYNE2, LPP, CUX1, PATJ, AREG, ETS2, ARID1B, PDLIM5, AGAP1, ACTG1, GULP1, LGR5, AEBP2, ZC3HAV1, RPL37A, SAMD5, ANK3, TSPAN8, RPS29,
RPL7, CATSPERB, BBS9, NFAT5, SLC38A2, EIF4G3, RPL11, CD44, ARHGAP42, DUSP16, RPS27A, PPP1R9A, LGALS3, WWOX, HNF4G, UNC13B, TRAPPC9, IFIT2, BCAS3, MACROD2, VPS13B, TBC1D5, PTPRB, MARCHF3, RPS20

Decreased expression (100):
HSPA5 HSP90B1 SLC7A11 ASPH ANXA2 GAPDH PTMA TNS4 FLNB CEMIP GOLGA4 H1-0 GPRC5A TNFRSF10B FAT1 NDRG1 TMSB10 MDM2 FBXW7 EZR NCOR1 ITGA2 EREG ZFAND3 RNF43
UBA6 GREB1L HSP90AB1 YWHAZ ANTXR2 ESYT2 MUC6 LRCH1 RNF145 TPM4 KIF5B MACF1 RBPJ UBE2H ITPRID2 ITGB1 RBM39 BIRC6 FERMT1 MED13L SCD TXNIP OGA SPRED2 RREB1
KRT8 KRT18 TOP1 FAM13A PRAG1 RRBP1 AP3B1 KDM7A RPS2 WDR45B ANKRD11 CLTC CADPS BAIAP2L1 S100A6 TPM3 ARHGAP12 ITGB4 PDIA4 RAB1A APBB2 LRRFIP1 SPRED1 PRSS3 P4HA1
GSK3B S100P PTPN12 SETD5 PPP2R2A RSRC2 MON2 KDM3A DCBLD2 FOSL1 CCNY KMT2E PSME4 ACTN4 PAN3 STRN3 PRRC2C GARS1 HNRNPA2B1 TANC1 ZNF292 PHLDA1 TM9SF3 MKNK2 YBX1
